Ketoconazole
Homo sapiens, Enrichr library LINCS L1000 Chem Pert Consensus Sigs

Set type: genes differentially expressed after treatment with a drug or compound
Resource: https://maayanlab.cloud/sigcom-lincs/#/Download

Up-regulated or higher (247):
AADAC, ABCC5, ACAT2, ACSL1, ACSL3, ADGRL2, ADIPOQ, ADRB2, AGRN, AGTR1, AKR7A2, AKR7A3, ALDOC, APBB2, APOC1, AQP9, ARAP3, ARHGDIB, ARHGEF40, ARL6IP1, ASB13, ATP8B1, BLVRB, BPIFA1, BST2,
C3, C7, CA12, CALM3, CAPG, CAPN1, CCNG2, CD36, CD44, CD52, CD82, CD9, CDC20, CDC45, CES1, CETN2, CFB, COBLL1, COL16A1, CPB1, CPM, CRABP2, CRNN, CRYBG1, CSRP2,
CXCL1, CXCL14, CXCL2, CXCL3, CXCL8, CYP1B1, CYP51A1, DBI, DCXR, DDIT4, DEPP1, DHCR24, DHCR7, DYNLT3, ECHDC2, EGR1, ELOVL5, EMP1, EPS8L1, EVA1B, F3, FABP4, FABP5, FADS2, FASN,
FDFT1, FDPS, FGFBP1, FGFR4, FMO2, FN1, FNBP1L, FRMD4A, FST, FSTL1, G6PD, GABRE, GLI3, GNAS, GOLGA8A, GOLT1B, GPNMB, GPRC5A, GPX3, GSTP1, HAT1, HEATR1, HES1, HMGB3, HMGCS1,
HOXB2, HSD11B1, HSD17B7, HSPA8, ID3, IDH1, IDI1, IFITM2, IGFBP2, IGFBP5, IGFBP6, IL1B, IL1RN, IL6, INHBA, INSIG1, IRS2, JPT1, KDM5D, KIF20A, KLK10, KLK11, KLK12, KLK13, KRT14,
L1CAM, LCN2, LEPR, LGALS1, LHFPL6, LPL, LRRC17, LSS, MAP4K4, MDK, MEIS1, MEIS2, MGLL, MGP, MINDY1, MMD, MMP11, MRC2, MREG, MRPS16, MSMO1, MTF2, MXRA7, NBL1, NETO2,
NINL, NME4, NMU, NNMT, NR2F1, NRIP3, NSDHL, NUP85, OSBPL8, PANK3, PAPSS2, PAX5, PCK1, PCLO, PCP4, PDGFRL, PDZD2, PDZK1IP1, PEG10, PHLDA1, PIK3C2A, PIM1, PITPNC1, PKD2, PLA1A,
PLAAT3, PLIN2, POLR2L, PPARD, PPL, PRDX1, PRKAR2B, PTEN, PTGS2, PTX3, PXDN, RAB25, RAB31, RDH11, REG1A, REG3A, RFTN1, RGCC, RGS4, RHCG, RHOBTB1, RIN2, RPL10, RPS5, RUFY2,
S100A14, S100A2, SC5D, SCARB1, SCD, SCNN1A, SEMA3F, SERPINB2, SFRP1, SGPL1, SLC16A6, SLC2A3, SLC43A3, SLC47A1, SPARC, SPP1, SQLE, SRPX, STC2, TACSTD2, TBX3, TCL1A, TFPI2, THBS2, TIMP3,
TM4SF1, TM7SF2, TMEM164, TNFAIP3, TNIP1, TNS1, TNS3, TOM1L1, TRIM29, TRIP10, TSPAN14, TUBA1A, VAT1, VTCN1, WWC1, ZBTB16, ZFP36L1, ZIC1, ZNF160, ZNF185, ZNF22, ZNF721

Down-regulated or lower (248):
ITM2C, DAPK1, CDH11, RCAN1, NELL2, RAD23A, DKK1, GADD45A, U2AF1, FKBP14, UGT2B17, TIMM9, SMC1A, PRUNE2, PRTN3, TYMS, PPP2R5E, GAP43, SELENBP1, SERPINF1, STIMATE, UBE2D3, SCRG1, SLC25A38, INPP4A,
PTP4A1, KLF4, CYBA, PIP5K1B, ANK3, CCPG1, CEACAM8, RELB, ZBTB38, RAB28, AKR1B10, GUCY1A1, SLC26A3, GBP1, HOXA10, PWP1, CDC5L, NFYC, KRCC1, CLCA1, ADAM28, GLDC, SLN, SLC35F2, CLCN4,
AKR1C3, CCDC86, ABCG1, TEX10, MT1M, CD200, CD38, RNASET2, MAMLD1, ARHGAP5, FRZB, CHN1, PNMA2, LZTFL1, WDR1, OTULINL, ADGRE5, SATB2, TGFBI, HERC5, SLC7A5, FZD6, ACTB, HK2, METRN,
PCNA, CDH17, DYNC1I1, COBL, ARL14, COL21A1, ADGRL3, BAG2, KRT20, SRI, FADD, IQGAP2, BCL2L14, PSIP1, LMBRD1, EVI2A, PBX1, F2RL1, PLCE1, SUB1, CLIC2, LRRC1, ADGRG6, TMEM260, ARPC5,
ENPP2, CA2, PTGDS, F13A1, AIM2, MYLK, MAP7, CPVL, P2RY14, PDE4D, BMP6, UBE3B, SLC35A2, MEP1A, TXNIP, DNAJA3, NAT1, PUF60, PLAC8, ADORA2B, PTH2R, ACTC1, TOR3A, CEACAM6, SLC22A5,
TRIM36, CCR2, FCGBP, NLGN4X, DNAJB2, BMI1, TFF3, MSX1, SLC39A14, LAPTM4B, TSPAN8, MAPRE1, GPM6B, LTF, COMMD3, S100P, SERPINA5, CNOT4, NECTIN3, FABP1, HSPA2, PLEKHB1, PARM1, TNFRSF17, CHST2,
CASP10, SLC38A1, DDAH1, CEBPZ, PTCH1, STK38L, ETV5, CNOT7, AQP8, LAMA4, GLRB, MS4A12, NUDT11, SELENOP, MUC2, HBB, ZNF140, CYTL1, ZG16, VPS37B, SDF4, NVL, FPR1, COPZ1, SMCHD1,
GUCA2A, HSD17B2, ERP29, ARFIP1, DNAJC12, KMT5A, IFT81, FUT8, MMP12, HSPB8, COPS7A, RETREG1, ST6GALNAC2, CHMP2B, CSGALNACT1, MYBPC1, NFE2L3, PLPP1, CX3CR1, DEFA4, HEPH, MFF, CTSO, BTBD3, HOMER1,
P3H2, PADI2, NEDD9, RAB8A, PERP, CYB5R1, MEF2C, TXNL4B, MYOT, SCD5, FGF13, VDAC1, CDC42, SLC2A1, DAXX, PTTG1IP, MRPL18, ANXA6, CYBB, MS4A6A, PSAT1, CXCL13, SI, TPK1, DST,
EPYC, TPD52L1, ADGRG2, CCK, ENPP1, SMARCA2, E2F2, RAD23B, GLG1, SYNJ2, AFG2B, DLX5, GOT2, NSG1, CNPY3, SUV39H1, PDE4B, CD2, ADAMDEC1, SAP18, CCNB1IP1, MORC4, PTPN2
